# Tipiracil

Organism: Homo sapiens
Source: Harmonizome dataset DeepCoverMOA Drug Mechanisms of Action
Set type: drug perturbation
Association: gene-small molecule associations by differential expression of gene following small molecule perturbation
Measurement: protein expression by mass spectrometry

High expression (99):
- SH3YL1 (SH3 and SYLF domain containing 1)
- SLC9B2 (solute carrier family 9 member B2)
- PPFIBP1 (PPFIB scaffold protein 1)
- MSANTD4 (Myb/SANT DNA binding domain containing 4 with coiled-coils)
- KLHDC10 (kelch domain containing 10)
- PREX1 (phosphatidylinositol-3,4,5-trisphosphate dependent Rac exchange factor 1)
- ATF6 (activating transcription factor 6)
- DAP (death associated protein)
- ZNF776 (zinc finger protein 776)
- LYST (lysosomal trafficking regulator)
- ZNF594 (zinc finger protein 594)
- GREB1 (growth regulating estrogen receptor binding 1)
- ABCB1 (ATP binding cassette subfamily B member 1)
- CDCA4 (cell division cycle associated 4)
- ZDHHC23 (zDHHC palmitoyltransferase 23)
- PTMA (prothymosin alpha)
- C19orf47 (chromosome 19 open reading frame 47)
- ZNF551 (zinc finger protein 551)
- ZNF623 (zinc finger protein 623)
- RTN4R (reticulon 4 receptor)
- UBE2L6 (ubiquitin conjugating enzyme E2 L6)
- ZSWIM7 (zinc finger SWIM-type containing 7)
- ZNF669 (zinc finger protein 669)
- GEMIN7 (gem nuclear organelle associated protein 7)
- MT-CO1 (mitochondrially encoded cytochrome c oxidase I)
- SIKE1 (suppressor of IKBKE 1)
- JPT1 (Jupiter microtubule associated homolog 1)
- FAN1 (FANCD2 and FANCI associated nuclease 1)
- ISCA2 (iron-sulfur cluster assembly 2)
- ARHGDIB (Rho GDP dissociation inhibitor beta)
- YAF2 (YY1 associated factor 2)
- DKK1 (dickkopf Wnt signaling pathway inhibitor 1)
- DCBLD1 (discoidin, CUB and LCCL domain containing 1)
- USP37 (ubiquitin specific peptidase 37)
- PEX5 (peroxisomal biogenesis factor 5)
- GUCD1 (guanylyl cyclase domain containing 1)
- SELENOW (selenoprotein W)
- DNAH14 (dynein axonemal heavy chain 14)
- RAB27A (RAB27A, member RAS oncogene family)
- DALRD3 (DALR anticodon binding domain containing 3)
- PTPRU (protein tyrosine phosphatase receptor type U)
- NIPA2 (NIPA magnesium transporter 2)
- CCNI (cyclin I)
- CALM2 (calmodulin 2)
- SLC25A38 (solute carrier family 25 member 38)
- TCEAL8 (transcription elongation factor A like 8)
- POLR2J (RNA polymerase II subunit J)
- PARP8 (poly(ADP-ribose) polymerase family member 8)
- NUDT6 (nudix hydrolase 6)
- NEK3 (NIMA related kinase 3)
- UCK1 (uridine-cytidine kinase 1)
- MFAP3L (microfibril associated protein 3 like)
- BBS4 (Bardet-Biedl syndrome 4)
- MED29 (mediator complex subunit 29)
- HERC6 (HECT and RLD domain containing E3 ubiquitin protein ligase family member 6)
- PPP1R2B (PPP1R2 family member B)
- ABITRAM (actin binding transcription modulator)
- NUP62 (nucleoporin 62)
- CNTNAP4 (contactin associated protein family member 4)
- RBAK (RB associated KRAB zinc finger)
- ZNF460 (zinc finger protein 460)
- OPA3 (outer mitochondrial membrane lipid metabolism regulator OPA3)
- TET2 (tet methylcytosine dioxygenase 2)
- LMLN (leishmanolysin like peptidase)
- TIMM8A (translocase of inner mitochondrial membrane 8A)
- BCL2L12 (BCL2 like 12)
- MYL3 (myosin light chain 3)
- ALKBH5 (alkB homolog 5, RNA demethylase)
- CENATAC (centrosomal AT-AC splicing factor)
- ZIC2 (Zic family zinc finger 2)
- SFI1 (SFI1 centrin binding protein)
- REV3L (REV3 like, DNA directed polymerase zeta catalytic subunit)
- CGRRF1 (cell growth regulator with ring finger domain 1)
- DPY30 (dpy-30 histone methyltransferase complex regulatory subunit)
- TRAPPC2L (trafficking protein particle complex subunit 2L)
- SLC3A2 (solute carrier family 3 member 2)
- SLC12A8 (solute carrier family 12 member 8)
- LSM1 (LSM1 homolog, mRNA degradation associated)
- CDK11A (cyclin dependent kinase 11A)
- SUSD1 (sushi domain containing 1)
- GABPB1 (GA binding protein transcription factor subunit beta 1)
- SSH2 (slingshot protein phosphatase 2)
- USP31 (ubiquitin specific peptidase 31)
- STK17A (serine/threonine kinase 17a)
- FXN (frataxin)
- SP100 (SP100 nuclear body protein)
- COX7A2 (cytochrome c oxidase subunit 7A2)
- TPM4 (tropomyosin 4)
- APLP1 (amyloid beta precursor like protein 1)
- MEGF9 (multiple EGF like domains 9)
- ELOB (elongin B)
- MCFD2 (multiple coagulation factor deficiency 2, ER cargo receptor complex subunit)
- ARPP19 (cAMP regulated phosphoprotein 19)
- BRF2 (BRF2 general transcription factor IIIB subunit)
- DDTL (D-dopachrome tautomerase like)
- CHCHD4 (coiled-coil-helix-coiled-coil-helix domain containing 4)
- MTFR2 (mitochondrial fission regulator 2)
- PHPT1 (phosphohistidine phosphatase 1)
- PIP5K1C (phosphatidylinositol-4-phosphate 5-kinase type 1 gamma)

Low expression (100):
- PIP (prolactin induced protein)
- TOB2 (transducer of ERBB2, 2)
- AZGP1 (alpha-2-glycoprotein 1, zinc-binding)
- ADAMTS14 (ADAM metallopeptidase with thrombospondin type 1 motif 14)
- KLHL23 (kelch like family member 23)
- VAV1 (vav guanine nucleotide exchange factor 1)
- KMT2C (lysine methyltransferase 2C)
- CBR3 (carbonyl reductase 3)
- VCPKMT (valosin containing protein lysine methyltransferase)
- IER2 (immediate early response 2)
- IER3IP1 (immediate early response 3 interacting protein 1)
- MIPOL1 (mirror-image polydactyly 1)
- DEPTOR (DEP domain containing MTOR interacting protein)
- ASB7 (ankyrin repeat and SOCS box containing 7)
- BAHCC1 (BAH domain and coiled-coil containing 1)
- PDIK1L (PDLIM1 interacting kinase 1 like)
- MTSS2 (MTSS I-BAR domain containing 2)
- ARFGEF3 (ARFGEF family member 3)
- HERC3 (HECT and RLD domain containing E3 ubiquitin protein ligase 3)
- MLH3 (mutL homolog 3)
- SELENOK (selenoprotein K)
- FTL (ferritin light chain)
- MFSD6 (major facilitator superfamily domain containing 6)
- ZC3HAV1 (zinc finger CCCH-type containing, antiviral 1)
- TECPR1 (tectonin beta-propeller repeat containing 1)
- RANBP17 (RAN binding protein 17)
- ABHD2 (abhydrolase domain containing 2, acylglycerol lipase)
- NAP1L1 (nucleosome assembly protein 1 like 1)
- ONECUT2 (one cut homeobox 2)
- IP6K1 (inositol hexakisphosphate kinase 1)
- FSIP2 (fibrous sheath interacting protein 2)
- CASP10 (caspase 10)
- ALKBH2 (alkB homolog 2, alpha-ketoglutarate dependent dioxygenase)
- ABHD15 (abhydrolase domain containing 15)
- GRN (granulin precursor)
- CES2 (carboxylesterase 2)
- ZFP36 (ZFP36 zinc finger CCCH-type)
- BMERB1 (bMERB domain containing 1)
- VASN (vasorin)
- ONECUT3 (one cut homeobox 3)
- ABHD3 (abhydrolase domain containing 3, phospholipase)
- RITA1 (RBPJ interacting and tubulin associated 1)
- RPL36A (ribosomal protein L36a)
- CLN3 (CLN3 lysosomal/endosomal transmembrane protein, battenin)
- ANKRD36 (ankyrin repeat domain 36)
- TCP11L2 (t-complex 11 like 2)
- ARHGAP22 (Rho GTPase activating protein 22)
- CKM (creatine kinase, M-type)
- SLC26A6 (solute carrier family 26 member 6)
- ITGB1BP1 (integrin subunit beta 1 binding protein 1)
- ABHD18 (abhydrolase domain containing 18)
- COX11 (cytochrome c oxidase copper chaperone COX11)
- TMCC3 (transmembrane and coiled-coil domain family 3)
- RBPJL (recombination signal binding protein for immunoglobulin kappa J region like)
- HSP90AB4P (heat shock protein 90 alpha family class B member 4, pseudogene)
- BET1L (Bet1 golgi vesicular membrane trafficking protein like)
- TATDN2 (TatD DNase domain containing 2)
- ABCD1 (ATP binding cassette subfamily D member 1)
- MPV17L2 (MPV17 mitochondrial inner membrane protein like 2)
- OBSL1 (obscurin like cytoskeletal adaptor 1)
- CSNK1G3 (casein kinase 1 gamma 3)
- ZNF280B (zinc finger protein 280B)
- LAPTM4A (lysosomal protein transmembrane 4 alpha)
- MAD2L1BP (MAD2L1 binding protein)
- CDC42SE2 (CDC42 small effector 2)
- ATXN7L3B (ataxin 7 like 3B)
- BTBD8 (BTB domain containing 8)
- DOCK4 (dedicator of cytokinesis 4)
- HAUS7 (HAUS augmin like complex subunit 7)
- UST (uronyl 2-sulfotransferase)
- CDC14A (cell division cycle 14A)
- CHN1 (chimerin 1)
- SYTL4 (synaptotagmin like 4)
- ZNF91 (zinc finger protein 91)
- AGFG2 (ArfGAP with FG repeats 2)
- FAM241B (family with sequence similarity 241 member B)
- CDK10 (cyclin dependent kinase 10)
- CFAP410 (cilia and flagella associated protein 410)
- GAREM1 (GRB2 associated regulator of MAPK1 subtype 1)
- CCND3 (cyclin D3)
- RAB3IP (RAB3A interacting protein)
- KIFC3 (kinesin family member C3)
- VEZT (vezatin, adherens junctions transmembrane protein)
- DGCR2 (DiGeorge syndrome critical region gene 2)
- TTLL4 (tubulin tyrosine ligase like 4)
- CYB5D2 (cytochrome b5 domain containing 2)
- F2R (coagulation factor II thrombin receptor)
- FMNL1 (formin like 1)
- MOCS2 (molybdenum cofactor synthesis 2)
- IGSF8 (immunoglobulin superfamily member 8)
- TMEM106C (transmembrane protein 106C)
- STRIP2 (striatin interacting protein 2)
- CEMIP (cell migration inducing hyaluronidase 1)
- E2F4 (E2F transcription factor 4)
- COX16 (cytochrome c oxidase assembly factor COX16)
- GOLGA7 (golgin A7)
- CCDC117 (coiled-coil domain containing 117)
- NDRG2 (NDRG family member 2)
- ARL6IP6 (ARF like GTPase 6 interacting protein 6)
- CCT6B (chaperonin containing TCP1 subunit 6B)

Link: https://pubchem.ncbi.nlm.nih.gov/compound/6323266
